Organism: Mus musculus
Source: Enrichr library RNAseq Automatic GEO Signatures Mouse
Set type: genes differentially expressed between conditions of a GEO RNA-seq study

Up-regulated or higher (250):
2610318N02Rik, 3830403N18Rik, 4930426L09Rik, Ackr2, Acot1, Adam23, Adamts1, Adamts8, Adh1, Aif1l, Anln, Apbb2, Aspm, Aspn, Aurkb, Avil, B3galt1, Bank1, Blk, Bub1, C1qtnf9, Ccdc152, Ccl3, Ccna2, Ccnb1,
Ccnb2, Ccnf, Cd163, Cd24a, Cd300e, Cd93, Cdc20, Cdc25c, Cdca2, Cdca3, Cdca7, Cdca8, Cdk18, Ceacam10, Cenpe, Cenpf, Cep55, Cilp, Ckap2, Ckap2l, Clec4d, Col5a2, Coxfa4, Crispld2, Cry1,
Dbn1, Des, Dnmt3l, Ecm1, Ect2, Egr1, Fcmr, Fcrl2, Fcrl5, Fhit, Folr2, Foxm1, Fpr1, Gdpd2, Gm10644, Gm14419, Gm16074, Gm26566, Gm5475, Gm8696, GM9747, Gng4, Golm1, Gpc4, Gpr4,
Gpsm2, H1f3, H1f4, H1f5, H2ac10, H2ac11, H2ac12, H2ac13, H2ac14-ps, H2ac15, H2ac18, H2ac20, H2ac22, H2ac4, H2ac6, H2ac8, H2bc11, H2bc12, H2bc13, H2bc14, H2bc22, H2bc6, H2bc7, H2bc8, H3c11,
H3c13, H3c15, H3c2, H3c3, H3c4, H3c6, H3c7, H3c8, H4c1, H4c11, H4c12, H4c14, H4c3, H4c4, H4c8, H4c9, HIST1H2AP, Hmgcs2, Hmmr, Hmox1, Hspa1a, Hspa1b, Hsph1, Ifnlr1, Igfbp4,
Ighv1-58, Igkv3-7, Il22ra2, Kank2, Kcnk10, Kif11, Kif20a, Kif22, Kif23, Kif2c, Kif4, Kifc1, Klhl6, Knl1, Kntc1, Kpna2, Laptm4b, Lcn2, Ldb2, Lima1, Lrfn4, Lrg1, Macroh2a3, Map3k20, Matn3,
Lpcat4, Meox1, Mgam, Mgp, Mis18bp1, Mki67, Mmp12, Mrap, Mrgpra2a, Mt2, Myo1b, Nav2, Ncapg, Negr1, Neil3, Nek2, Nes, Nfkbid, Nfkbiz, Ngp, Nptxr, Nuf2, Nusap1, Ogn, Olfm4,
Olfml2b, Or11a3-ps1, P4ha2, Pafah2, Pbk, Pcdhga7, Pcp4l1, Pf4, Pimreg, Plk1, Plvap, Postn, Prc1, Prkd1, Prr11, Prtn3, Ptprm, Pmp22, Racgap1, Rad54b, Radx, Raet1d, Raet1e, Ramp2, Rasgrp3,
Retnlg, Rhbdf1, Rnf150, Rttn, S100a8, S100a9, Scml2, Serpina3n, Serpinf1, Sesn1, Sgcd, Sgo2a, Sh2d6, Sh3bp5, Sh3pxd2a, Ska1, Slc2a5, Slc40a1, Slco2b1, Sorbs3, Spag5, Spon2, Srpk3, Srxn1, St3gal5,
St3gal6, Stap1, Stfa1, Stil, Sult1a1, Tacc3, Tedc1, Thra, Thsd7a, Tmem52, Tpbgl, Tpx2, Trgv4, Trgv6, Trp63, Trpc1, Tsc22d1, Tsc22d3, Ube2c, Vcl, Wee1, Wfdc21, Xkr5, Zbtb16, Zfp819

Down-regulated or lower (250):
9430025C20Rik, A930018M24Rik, Adam30, Adamdec1, Adcy4, Adgrg5, Adprm, Ager, Ahcyl, Aldh1l1, Aldoc, Anks3, Ano7, Anpep, Anxa4, Apol7c, Arg1, Arhgap8, Arl4d, Armc9, Asb11, Atp6v0d2, B4galt5, Baiap2, Bglap2,
Bicdl2, Btbd17, Btnl7-ps, C1ra, C3, C6, Cacna1g, Cacnb4, Capg, Ccl24, Ccl8, Cd200r4, Cd274, Cd74, Cdc20b, Cemip2, Chac1, Chchd10, Chd5, Ciita, Clec1b, Coxfa4l3, Crb2, Csnk1g2, Cxcl11,
Cxcl9, Dcstamp, Ddhd1, Derl3, Dhrs11, Dnaaf3, Dnase1l3, Ece1, Egln1, Eif4ebp3, Eva1b, F7, Fabp5, Fads2, Fam162a, Fbxw7, Flt1, Foxq1, Frs3, Gal3st1, Gan, Gbp11, Gbp2, Gbp2b, Gbp4,
Gbp5, Gbp7, Gbp8, Gm12185, Gm12250, Gm12577, Gm13245, Gm14308, Gm16288, Gm17334, Gm20509, Gm20683, Gm21981, Gm38356, Gm43302, Gm43664, Gm45140, Gm4707, Gm5345, Gm5777, Gm5995, Gm6254, Gm6644, Gm7502, Gm7504,
Gm7909, Gm8174, Gm8738, Gm8806, Gm9531, Gm9727, Gramd4, Gstt1, Gstt2, H2-Aa, H2-Ab1, H2-Eb1, H2-M2, Hivep1, Hps6, Htr7, Igf1, Igkv10-96, Iglc2, Igtp, Iigp1, Ikbke, Il12rb1, Il18bp, Il1rl2,
Il3ra, Impa2, Insl6, Irf1, Irf8, Jak2, Sco1, Klhl41, Klk1b11, Klrk1, Ksr2, Kynu, Ldlrad3, Lfng, Lgi4, Lin7b, Lpar1, Lpin1, Lpp, Lrp2bp, Lrp8, Lrrc55, Lrrc66, Lsmem1, Ly6g6e,
Macroh2a2, Matk, Mef2d, Mettl21e, Mfge8, Mgl2, Msantd1, Mtmr7, Mxi1, Myh10, Nags, Nap1l2, Nefl, Nif3l1, Notch3, Nr1h3, Nr4a2, Nufip1, Omp, P2rx5, P2ry14, Parp10, Pdcd1lg2, Pdgfc, Pdgfrl,
Pfkp, Pgm2, Pim3, Pla2g4c, Plekhf1, Plekhg4, Plxdc2, Plxnc1, Plxnd1, Prelid2, Prps1, Prrt1b, Prss50, Psme2b, Pgf, Ptgir, Ptpru, Pwwp4b, Retnla, Rhoq, Ripk3, Rnf186, Rnf217, Rpl7a-ps5, Rprml,
Runx3, Sardh, Sema4a, Sestd1, Slamf6, Slamf8, Slc18a2, Slc25a34, Slc25a47, Slc30a4, Slc41a2, Slc44a5, Slc7a2, Slco3a1, Smc1b, Snapc1, Snph, Socs1, Socs2, Spty2d1, Stac3, Stat1, Stk40, Stra6l, Susd4,
Tapbpl, Tarm1, Tcp11, Tfip11, Tgm2, Tgtp1, Tjp2, Tldc2, Tmem132a, Tmem26, Tnfaip8l3, Tnfrsf17, Tnfsf15, Tnni3, Trim11, Trim29, Tubal3, Tyk2, Unc13a, Vdr, Wsb2, Zcchc14, Zcchc9-ps, Zfp472, Zfp609

Set: Single Sq Tumor C57Bl GSE157653 1
Study: GSE157653
